# CPC003 PC3 24H-dactinomycin-10.0

Organism: Homo sapiens
Source: Enrichr library LINCS L1000 Chem Pert
Set type: genes differentially expressed after treatment with a drug or compound
Resource: https://clue.io/

Up-regulated or higher (121):
KDM5B, C6orf62, NPHS1, OGT, COX7C, PKLR, PPIA, PTPN21, KRT5, HUNK, IGFALS, NQO2, PTMA, PLSCR2, ITGA2B, PTPN22, RIMS2, SERPINB13, MAP4K5, HSPA1L, QKI, KCNA3, TGM2, IGF2R, NPTN,
LAPTM5, TAF1D, REEP4, MAP2K2, DCAF11, KCND3, TM4SF1, ATOSB, BRD3OS, IL27RA, TCF12, RETSAT, GJB3, WNT7A, NUDT2, TEAD3, TANC2, CALU, TMPRSS3, OSBPL7, PRR16, HBB, EPS8L2, NPEPL1, NOX4,
ADAM17, AHCYL2, SHTN1, DYNC1LI2, HUS1, ARHGAP19, ITGB4, ITPR1, ITCH, KAT7, PATJ, CASP1, NBR1, HAX1, NOX1, NOS2, RPL18, CAND1, EDA2R, TG, ASCL1, NPAS2, CCND2, IL17RC, IFI44L,
HTR5A, AGER, CYP2W1, NCR3, APOA1, XK, CLCNKB, PPP1CC, MAPRE3, WSB2, MRPL24, GYG2, NPY, PPFIBP2, COCH, NOX5, PBX1, IFNW1, PRY, NPR3, MT1G, PMEPA1, RPA1, PPP1R14B, KHDRBS3,
DTX2, LHCGR, MEIS3P1, NEU2, NRP2, RTN3, ERG, GNG5, RREB1, NPR2, TBC1D1, WFDC8, ZKSCAN4, DTNA, NR3C1, IGF1R, MTMR7, IL22RA1, LDLRAP1, INO80B, PPP1R13L

Down-regulated or lower (137):
- ABCA2 (ATP binding cassette subfamily A member 2)
- ABCA5 (ATP binding cassette subfamily A member 5)
- ABCA6 (ATP binding cassette subfamily A member 6)
- ABCF1 (ATP binding cassette subfamily F member 1)
- ACSBG1 (acyl-CoA synthetase bubblegum family member 1)
- ACTR5 (actin related protein 5)
- ADAM10 (ADAM metallopeptidase domain 10)
- ADAMTS2 (ADAM metallopeptidase with thrombospondin type 1 motif 2)
- AKR1C1 (aldo-keto reductase family 1 member C1)
- ALPK3 (alpha kinase 3)
- ALX3 (ALX homeobox 3)
- AMACR (alpha-methylacyl-CoA racemase)
- AMDHD2 (amidohydrolase domain containing 2)
- APEH (acylaminoacyl-peptide hydrolase)
- ARHGAP25 (Rho GTPase activating protein 25)
- ARID5B (AT-rich interaction domain 5B)
- ARIH2 (ariadne RBR E3 ubiquitin protein ligase 2)
- ARMC9 (armadillo repeat containing 9)
- ARPC2 (actin related protein 2/3 complex subunit 2)
- ARPP19 (cAMP regulated phosphoprotein 19)
- ASIC3 (acid sensing ion channel subunit 3)
- ASMT (acetylserotonin O-methyltransferase)
- ATP6V1D (ATPase H+ transporting V1 subunit D)
- ATXN7L1 (ataxin 7 like 1)
- AURKA (aurora kinase A)
- BABAM2 (BRISC and BRCA1 A complex member 2)
- BAD (BCL2 associated agonist of cell death)
- BBIP1 (BBSome interacting protein 1)
- BCR (BCR activator of RhoGEF and GTPase)
- BHLHE40 (basic helix-loop-helix family member e40)
- BNIP3L (BCL2 interacting protein 3 like)
- BSPRY (B-box and SPRY domain containing)
- BTC (betacellulin)
- CACNB1 (calcium voltage-gated channel auxiliary subunit beta 1)
- CAMK1G (calcium/calmodulin dependent protein kinase IG)
- CAPNS1 (calpain small subunit 1)
- CAPRIN1 (cell cycle associated protein 1)
- CARMIL1 (capping protein regulator and myosin 1 linker 1)
- CASKIN2 (CASK interacting protein 2)
- CASP3 (caspase 3)
- CBFB (core-binding factor subunit beta)
- CCDC33 (coiled-coil domain containing 33)
- CCDC40 (coiled-coil domain 40 molecular ruler complex subunit)
- CCHCR1 (coiled-coil alpha-helical rod protein 1)
- CCL18 (C-C motif chemokine ligand 18)
- CCL5 (C-C motif chemokine ligand 5)
- CCN2 (cellular communication network factor 2)
- CCNL1 (cyclin L1)
- CD33 (CD33 molecule)
- CD84 (CD84 molecule)
- CD86 (CD86 molecule)
- CEACAM5 (CEA cell adhesion molecule 5)
- CENPC (centromere protein C)
- CEP83 (centrosomal protein 83)
- CEP85 (centrosomal protein 85)
- CEP97 (centrosomal protein 97)
- CHIC2 (cysteine rich hydrophobic domain 2)
- CNOT4 (CCR4-NOT transcription complex subunit 4)
- COL10A1 (collagen type X alpha 1 chain)
- COL19A1 (collagen type XIX alpha 1 chain)
- COMT (catechol-O-methyltransferase)
- COPS7A (COP9 signalosome subunit 7A)
- CSNK2A1 (casein kinase 2 alpha 1)
- CSPG4 (chondroitin sulfate proteoglycan 4)
- CYLD (CYLD lysine 63 deubiquitinase)
- DAXX (death domain associated protein)
- DCP1A (decapping mRNA 1A)
- DDR1 (discoidin domain receptor tyrosine kinase 1)
- DEGS1 (delta 4-desaturase, sphingolipid 1)
- DEPDC5 (DEP domain containing 5, GATOR1 subcomplex subunit)
- DHRS2 (dehydrogenase/reductase 2)
- DHRS9 (dehydrogenase/reductase 9)
- DIAPH1 (diaphanous related formin 1)
- DICER1 (dicer 1, ribonuclease III)
- DUSP3 (dual specificity phosphatase 3)
- DYNC2LI1 (dynein cytoplasmic 2 light intermediate chain 1)
- EED (embryonic ectoderm development)
- EEF1D (eukaryotic translation elongation factor 1 delta)
- EHMT1 (euchromatic histone lysine methyltransferase 1)
- ELAC1 (elaC ribonuclease Z 1)
- ELF5 (E74 like ETS transcription factor 5)
- EML3 (EMAP like 3)
- ERVMER34-1 (endogenous retrovirus group MER34 member 1, envelope)
- ESPL1 (extra spindle pole bodies like 1, separase)
- ESRRA (estrogen related receptor alpha)
- EVA1B (eva-1 homolog B)
- EXOSC5 (exosome component 5)
- FAM149B1 (family with sequence similarity 149 member B1)
- FBXO11 (F-box protein 11)
- FBXO38 (F-box protein 38)
- FGFR2 (fibroblast growth factor receptor 2)
- FKBPL (FKBP prolyl isomerase like)
- FTCD (formimidoyltransferase cyclodeaminase)
- GBX2 (gastrulation brain homeobox 2)
- GNPDA1 (glucosamine-6-phosphate deaminase 1)
- GPD2 (glycerol-3-phosphate dehydrogenase 2)
- GRB10 (growth factor receptor bound protein 10)
- HCN2 (hyperpolarization activated cyclic nucleotide gated potassium and sodium channel 2)
- HDAC6 (histone deacetylase 6)
- HEBP1 (heme binding protein 1)
- HEG1 (heart development protein with EGF like domains 1)
- HFE (homeostatic iron regulator)
- HIKESHI (heat shock protein nuclear import factor hikeshi)
- HK3 (hexokinase 3)
- HKDC1 (hexokinase domain containing 1)
- HLTF (helicase like transcription factor)
- HOOK1 (hook microtubule tethering protein 1)
- HROB (homologous recombination factor with OB-fold)
- HS3ST1 (heparan sulfate-glucosamine 3-sulfotransferase 1)
- ILK (integrin linked kinase)
- IQGAP1 (IQ motif containing GTPase activating protein 1)
- KAT6A (lysine acetyltransferase 6A)
- KIF14 (kinesin family member 14)
- KLHL21 (kelch like family member 21)
- LDLRAD4 (low density lipoprotein receptor class A domain containing 4)
- LYRM1 (LYR motif containing 1)
- METRN (meteorin, glial cell differentiation regulator)
- MYL9 (myosin light chain 9)
- NNT (nicotinamide nucleotide transhydrogenase)
- PHGDH (phosphoglycerate dehydrogenase)
- PRKAR1B (protein kinase cAMP-dependent type I regulatory subunit beta)
- PSMD2 (proteasome 26S subunit ubiquitin receptor, non-ATPase 2)
- RAB11B (RAB11B, member RAS oncogene family)
- RHOV (ras homolog family member V)
- SH3BP5 (SH3 domain binding protein 5)
- SKIC2 (SKI2 subunit of superkiller complex)
- SLC25A14 (solute carrier family 25 member 14)
- SMIM8 (small integral membrane protein 8)
- SMNDC1 (survival motor neuron domain containing 1)
- STAT5B (signal transducer and activator of transcription 5B)
- TBP (TATA-box binding protein)
- TCERG1 (transcription elongation regulator 1)
- TIMP2 (TIMP metallopeptidase inhibitor 2)
- TMCO1 (transmembrane and coiled-coil domains 1)
- UTP25 (UTP25 small subunit processome component)
- YJU2 (YJU2 splicing factor homolog)
- ZNF862 (zinc finger protein 862)
